# KMT2D KD human GSE37570 sample 1301

Organism: Homo sapiens
Source: Enrichr library Gene Perturbations from GEO
Set type: genes differentially expressed after knockdown, knockout, mutation or overexpression of the named gene
Resource: http://www.ncbi.nlm.nih.gov/geo/

Up-regulated or higher (292):
ABI3BP, ACTB, ACTG1, ADAM9, AKR1C1, AKR1C2, ALDH1B1, ALDH1L2, ALDH2, ANKRD36C, ANPEP, AP1S1, APLP2, APOBEC3C, APP, AREG, ARL6IP1, ARL6IP5, ASS1, ATF2, C12orf57, C3, CA12, CA2, CALD1,
CALU, CAMSAP2, CAP1, CASK, CCDC80, CCN2, CCND2, CCNG1, CD109, CD164, CD59, CDC42, CDK2AP1, CEBPD, CEP170, CFL1, CFL2, CLCA2, CLDN1, CLDN12, CLDND1, COL12A1, CPNE2, CRYZ, CTSB,
CTSC, CTSV, DCAF6, DCTN2, DDX17, DMKN, DNAJC10, DRAM2, DSC1, DSC2, DSE, DST, EDN1, EFEMP1, EIF4EBP2, EOGT, ERAP1, ERG28, ERO1A, ESYT2, F3, FADS1, FADS2, FAM171B, FILIP1L,
FKBP10, FLRT3, FSTL3, G3BP2, GJB2, GJB6, GLUL, GM2A, GNB1, GNG10, GNS, GPR137B, GPX7, GRN, GSTP1, H19, H2AC18, H2AC20, H2AC6, H2BC20P, H2BC9, H3P6, H4C13, HACD4, HECTD2,
HGSNAT, HIF1A, HLA-A, HLA-B, HLA-C, HLA-G, HLA-H, HLA-J, HMGCS1, HSP90AA1, HSPA8, IDI1, IFITM1, IFNGR1, IFNGR2, IGFBP4, ITGA2, ITGA6, ITGAV, ITGB1, ITM2B, ITM2C, ITPRID2, JAG1, JAK1,
KDELR3, KLF6, KLF7, KRT10, LAMB1, LAMC2, LGALS1, LGALS7B, LHFPL6, LIPA, LOC100130331, LOC654342, LPCAT2, MAGED1, MAN1A1, MARCKS, MBNL1, MBTPS1, MCFD2, MDK, MET, MGST1, MGST3, MIR1307, MIR205HG,
MIR21, MIR22, MIR221, MIR222, MIR23B, MIR31HG, MMP14, MMP9, MPZL1, MSMO1, MT1A, MT1E, MT1F, MT1G, MT1JP, MT1L, MT2A, MYADM, MYL6, MZT2A, NABP1, NAMPT, NBPF12, NBPF14, NEK7,
NFIB, NFKBIA, NINJ1, NIPAL2, NPC2, NT5DC2, NT5E, OGA, PALLD, PARP4, PCNP, PDIA4, PGD, PI3, PLAU, PLOD2, PLXDC2, PNRC2, PPP1R3C, PPP3CA, PTP4A1, PTP4A2, PTPMT1, PTPN13, PTPN14,
PTPRZ1, PXDN, PYGB, PYGL, RAB27B, RAB31, RAB5B, RAB6A, RAB6D, RAB7A, RASGEF1A, REEP3, RFK, RHOA, RHOB, RN7SL1, RNU4-1, RPL23A, RPL34, RPL36, RPL38, RPS11, RPS28, RTN4, S100A8,
S100A9, SCARB2, SCRN1, SEC23A, SEL1L, SEMA3C, SEPTIN10, SEPTIN11, SEPTIN2, SERINC3, SERPINB1, SERPINB3, SERPINB4, SERPINB5, SGCB, SGCE, SLC35D2, SLC39A10, SLC7A11, SNORD116-14, SNORD116-15, SNORD116-19, SNORD116-20, SNORD116-24, SNORD13P3,
SNORD33, SNORD41, SNORD57, SOD2, SPATS2L, SPPL2A, SQLE, STT3B, SULF2, SUSD1, TENM2, TGFBI, TGFBR2, THBS2, TM7SF3, TMED10, TMEM243, TMEM45B, TMEM63B, TMSB10, TMSB4X, TNC, TNFAIP3, TNFSF10, TPM4,
TRMT112, TSPAN6, TUBA1B, TUBB, TYMP, UCHL1, VAMP3, VAMP7, VAT1, VDAC3, VIM, VSNL1, WDR1, YBX1, ZDHHC2, ZFP36L2, ZNF667-AS1

Down-regulated or lower (308):
SLC16A2, ZDHHC7, HNRNPC, ATP2A2, PLAGL2, SLC35F6, RPL9, GDF15, STK3, PTTG1IP, TRAF4, CISD2, TMEM184C, PGM2, CHPF, TRA2B, CDKN1A, EIF4A1, PRPS1, IQGAP1, VMP1, DR1, UBE2Z, SPINT2, CCNY,
FHL1, ATP13A3, SLC44A2, DUSP11, EIF5, KRT7, DNAJB9, CLTB, KRT8, TRA2A, RSL1D1, CENPN, XBP1, SLAIN2, RIPK2, TAF10, SNORD74, RANBP9, CMSS1, NBR1, SLFN5, ECD, NFE2L2, GOLPH3L, BZW2,
ZMPSTE24, RAB2A, YWHAE, MALL, ERH, SNAPC1, RND3, MPV17, KARS1, SUPV3L1, SERPINB13, VEGFA, NIPA2, SSR1, PIP5K1A, HERPUD1, SQSTM1, GCLC, PITPNA, C12orf75, GNG5, NOP58, TMEM183A, VCP, RNPS1,
TMEM40, DDIT3, HNRNPA1P6, COA1, COPG1, PIK3C2A, SSR2, SRM, KTN1, SETD3, TENT5A, RPL35, EBNA1BP2, SBDS, DCBLD2, NQO1, DCXR, MAPK1IP1L, SPAG9, OAZ1, ULBP1, PRMT5, ABCE1, VAPA, MYO1C,
HSPA9, NUCLEOLIN, DKK1, ANXA1, PA2G4, RPLP1, EGFR, LRRC59, AARS1, SPRR1B, TRAF3IP2, ZPR1, ARHGAP1, MFF, EXOSC2, H3-5, ANXA2, ARHGAP5, NUS1P3, DPF2, HNRNPA3, GUF1, AJUBA, EIF3CL, BCKDHA,
OXA1L, SERPINB2, PSMF1, XRCC6, KRT13, BCL2L1, SNORA25, ADAMTS1, CAPN2, DERL1, RNF144B, OCLN, HNRNPA1P10, CHIC2, UTP4, ILF2, KRT80, ZFAND3, TES, LCE3D, DCAF13, PREB, RPS23, SPCS3, AMOTL2,
PRKAB2, EMP1, SNX5, NIBAN2, ARF1, PSMA2, UPP1, SLIRP, CPA4, GPNMB, SNRPA, TOMM22, CCT7, MFAP5, CSNK2A2, HADHB, ARPC2, TNFRSF12A, SDHB, LGALSL, MED1, HNRNPA1L2, PSMD7, TSPAN1, BCLAF1,
POLR2E, SCYL1, DUSP14, SERPINE2, MARCHF7, NOA1, HNRNPA1P33, VPS35, LITAF, GADD45A, ARHGAP29, SERINC5, ALYREF, NXN, SRPRB, TGM1, CNBP, IMP4, EIF2S1, SLC39A9, RHNO1, EPHA2, MTPN, ELOVL7, ACTN1,
JOSD1, APEX1, MYOF, FLNB, TALDO1, TENT5B, SULT2B1, HEBP2, SLC3A2, FARSA, YWHAG, LRIF1, RPL22L1, PSME3, MAPRE1, SYBU, UBQLN1, PPP1R15A, ITGB4, TJP1, PGAM4, MAL2, NARS1, HIGD2A, SKP2,
LOC400927, PRNP, TMOD3, ERRFI1, SMG7, KRT18, PLP2, RHOD, ZC3H15, HDGF, EXPH5, H4C3, C1QBP, ATF6, SEC23B, SPRR2F, HSPB1, PITRM1, TRIM16, CCNH, G3BP1, MGC72080, MKNK2, RPP21, GAPDH,
ITPR3, CYB5R1, MTRR, CKMT1A, XG, COPA, NDFIP2, FARSB, GTF2H3, SLC7A5, MRPL37, PROSER1, SRSF7, PAICS, TMEM230, STAU1, A2ML1, TAX1BP3, KPNA1, TOP1, VEZT, TP53, COBLL1, TRIM16L, LRRC8A,
COPS3, CRCT1, UQCRC2, CAV1, PHLDA1, GOT1, HNRNPD, ME2, ARCN1, C1orf116, TCEA1, SRSF3, SFN, EIF3A, ENO1, LMNA, AVPI1, FOXJ3, AK2, KLK5, OXSR1, TUFT1, PKM, VGLL1, SLC9A1,
IL1A, POLD2, CHCHD3, RAB38, MIR622, YME1L1, FST, RAB1B

Study: GSE37570
